Organism: Homo sapiens
Source: Harmonizome dataset Carcinogenome Chemical Perturbation Carcinogenicity Signatures
Set type: small molecule perturbation
Association: gene-small molecule perturbation associations by differential expression of gene following small molecule perturbation
Measurement: gene expression by L1000 assay

Increased expression (8):
- CBR3 (carbonyl reductase 3)
- DENND2D (DENN domain containing 2D)
- SRC (SRC proto-oncogene, non-receptor tyrosine kinase)
- JADE2 (jade family PHD finger 2)
- P4HA2 (prolyl 4-hydroxylase subunit alpha 2)
- LSM6 (LSM6 homolog, U6 small nuclear RNA and mRNA degradation associated)
- PZP (PZP alpha-2-macroglobulin like)
- MAMLD1 (mastermind like domain containing 1)

Decreased expression (1):
NPDC1

Set: CRCGN015_HEPG2_48H:D11
metronidazole 34.5 um perturbation at 48 h in HEPG2 (Carcinogenome)
